Organism: Homo sapiens
Source: Enrichr library LINCS L1000 Chem Pert
Set type: genes differentially expressed after treatment with a drug or compound
Resource: https://clue.io/

Up-regulated or higher (62):
ELF5, TRIM2, IGFBP5, DEPTOR, TTN, TFPI, NELL2, OBSL1, AK1, CSTA, SERPINA3, HLA-DQA1, DRAM1, GDF15, AMDHD2, PROM1, MMP7, KRT14, ABLIM1, CASP4, CLEC2B, COPS7A, GPER1, MME, TACSTD2,
SLC6A8, MUC1, TXNIP, NDRG1, PRAME, MTSS1, TNNC1, CAPN1, TFPI2, SFRP1, EPHA3, SMNDC1, HEBP1, DNAJB2, TSPYL4, BIRC2, GABRP, STAR, INPP1, SLC47A1, LOC100129361, RETREG1, DIO1, LOC100505650, LTF,
FOLR1, CDK2AP1, APPBP2, PLEKHA5, S100A4, DDIT4, VTCN1, SRPX, LYZ, MTUS1, SCARB1, TNFSF10

Down-regulated or lower (64):
ADIRF, AKR1B10, AKR7A2, AKR7A3, ASPN, CCND2, CDA, CDC20, CDH11, CHI3L1, COL6A1, COMP, DMTF1, DSP, DUSP4, EGR1, EGR3, ENO1, F2RL1, F3, FIS1, GOLM1, GPM6B, GPX2, GPX3,
HMGB3, HPGD, ITGB5, KRT20, LRRC15, MAPKAPK5, MCM7, MFAP5, MN1, MRTO4, NBL1, NETO2, NLRP2, NUP85, ODC1, PRSS2, PRSS23, PRSS3, PYGL, RPS21, SCG5, SFN, SLC12A2, SLC16A1, SLC7A8,
SLCO4A1, SMYD3, SRM, SRSF7, TCERG1, THBS2, TIAM1, TIMP3, TSPAN8, TUBB2A, TUBB2B, UBE2C, VGLL4, ZFP36L1

Gene list: LJP009 MCF7 24H-PD-0325901-1.11
